Organism: Homo sapiens
Source: Harmonizome dataset Tahoe Therapeutics Tahoe 100M Perturbation Atlas
Set type: drug perturbation
Association: gene-drug perturbation associations by differential expression of gene following drug perturbation
Measurement: gene expression by RNA-seq

Increased expression (100):
PTGS2 ITGA2 NAMPT CYP1B1 HIF1A ITGA1 NPM1 TXNIP PLOD2 AHR EREG TMEM156 CENPF OSMR MCTP2 CANX MKI67 CD109 SMOX NEK7 ARL6IP1 GBE1 GPCPD1 ASPM ETNK1
TOP2A AFDN VAPA TXNRD1 CDC73 FNDC3B TM9SF3 TPR PAPOLA SUCO MIS18BP1 ATL2 SOS1 ITGB1 ANLN EPS8 ZNF292 MNAT1 SPAG9 ZC3H11A CARD16 VEGFC LAMC1 LIFR NIPBL
PCNX1 ARHGEF12 YWHAZ ATOSA ZC3H12C NRIP1 PPP2R2A CDCP1 NR3C1 JMJD1C UBR5 SMAD3 OGA TENT2 SFXN1 YBX3 EWSR1 AP2B1 APP FNBP1 YME1L1 ACTR3 SIPA1L1 POLR2B SPTBN1
EYA1 TAS2R14 CDC50A CSDE1 CLTC RUNX2 PRRC2C FNDC3A APLP2 CRIM1 IL6ST SINHCAF NPC1 TPX2 ANKRD28 FRYL PPFIBP1 PTPN12 KCNK1 BZW1 RAD21 PSME4 ANP32E CTNNB1 RLF

Decreased expression (100):
GAPDH, PTMA, TMSB10, FTL, MT2A, NRG1, NDRG1, FN1, VIM, RPS6, RPL35A, TPT1, IFI27, HLA-B, RPL31, ENO2, FTH1, STC2, SQSTM1, RPL37, RPL9, S100A6, RPL37A, RPL23, ACTG1,
HILPDA, RPS29, RPLP1, RPS12, RPS8, HSP90AA1, KCNMA1, RPL26, HSP90B1, RACK1, INTS6, RPL28, RPS24, ZFP36L1, RPS27, RPS16, RPS20, GNAS, RPS11, LMNA, WSB1, SLC25A37, RPL38, RPL34, RPS19,
RPS5, ENO1, RPS25, RPS3, P4HB, HLA-A, TANC2, PLIN2, RPL11, RAB7A, PKM, S100A9, RPS23, RPS27A, S100A10, B2M, RPL12, RPS14, LOC102724023, RBPJ, HMGA2, RPS21, AKAP12, LGALS1, SOX4,
LRRFIP1, HMGA1, RPL30, LIMCH1, RPS15, IGFBP3, TPI1, RPL8, RPL36, FBXO11, IFITM1, ATF4, CTSD, RPS17, RPLP2, IER3, RPL36A, NALF1, CALR, MRPS6, SERF2, LRRC23, RPLP0, SCD, ASPH

Set: Phenylephrine (hydrochloride)_SW 900
Phenylephrine (hydrochloride) perturbation in SW 900 cell line (Tahoe Therapeutics)
